CPC017 MCF7 24H-fit-10.0
Homo sapiens, Enrichr library LINCS L1000 Chem Pert

Set type: genes differentially expressed after treatment with a drug or compound
Resource: https://clue.io/

Up-regulated or higher (61):
CIZ1 APOE ADAMTS3 ARHGAP28 ARHGAP11A MSH6 CACYBP CFAP45 BUB1 DLGAP4 STK10 CACNA1D AQP1 SMC1A CAPNS1 CHRDL1 CDK2 GMNN DR1 CR2 CA14 ABL1 ADCY9 GNB5 GHR
ANXA2P1 PRAF2 ETS2 DNAJC9 NAXD GTF3C2 CDC40 AMZ2 HLTF NOTCH1 CA12 BATF ANXA2P2 NVL EP400 HTR5A CDC20 CLPX ATXN2L CBFA2T2 GPR12 CRISP1 CUL4B C6orf47 GBE1
DSG2 CLTA AMACR HNRNPH2 ADH5 GYS1 BHLHE40 DLGAP1 FAIM CCL17 SPP1

Down-regulated or lower (6):
ANO10 CACNA1I CMA1 CUL9 DDX28 WASHC3
